Gene set: Bile Parasite-Derived Materials N-Nitrosodimethylamine GSE138806 3
Species: Homo sapiens
Database: Enrichr library RNAseq Automatic GEO Signatures Human
Study: GSE138806
Set type: genes differentially expressed between conditions of a GEO RNA-seq study

Up-regulated or higher (250):
KBTBD11, ZNF483, ARHGEF2, MPZL2, GLB1L2, EPN2, CCP110, SLCO4A1, AFF3, WDR90, PRR11, CIT, PPM1L, KIF15, RP5-1022E24.6, SCAI, ARHGAP35, BRI3BP, MEX3A, LAMC3, PHF20, HOXC8, SFMBT2, IL1B, LYRM7,
TXLNG, HOXB7, APPL1, FUBP1, ZFP91-CNTF, ARHGAP19, ZC3H12C, VANGL2, EMILIN3, KIF11, FBN2, FOXD1, EFNB3, STOX1, CA2, SYTL2, HOXC4, CDH4, NCKAP5, TLE4, CAMSAP3, TRPS1, DIPK1B, BNC2, IRAK3,
OSGIN2, TMEM209, SLC16A9, IFT140, ARHGEF4, THAP12, B4GALT6, PRKAR2B, AC240274.1, TNFRSF10D, ZNF618, FADS1, KNTC1, DHFR, DEPDC1, FANCD2, SLC12A2, CNTNAP2, SLC6A15, ACVR2B, TDRKH, ETV5, GTF2A1, TRABD2A, ADGRF1,
BEND7, PDE4B, ABCA3, CCDC74B, SLC2A3P1, PHIP, LRRN3, SLIT2, SYT7, NRIP1, PURA, ADD2, C6orf141, PCSK1, BMP5, GATA4, TUB, TMEM200A, ABCA1, SCML2, MME, SSX2IP, SIMC1, HOXC6, PROSER3,
NFKBIZ, NR1D2, TMED8, USP7, HSPA12B, ZNF598, DGCR5, ARPIN, ARNT, IGSF9, SNX10, MAPK4, MFAP3L, COL6A2, CEP78, CNOT6L, FAR2, FAM20B, ALMS1, ARHGAP44, HERC2P4, KIR2DS3, ZIM3, RAD54L2, TMEM170B,
ARFGEF3, RTN4RL1, NEO1, JMY, INSYN1, DUSP6, IL13RA2, PIK3CD, CEP20, BCL9, NUDT3, SIRPB1, SACK1B, ESM1, NAMPT, NHS, FLRT3, ABHD17C, SBK1, DPY19L2, DNAAF11, LTB, CBX5, RNF130, KLHL15,
LHX1, ESPL1, SCML1, PTPN13, EPB41L3, EVA1A, HAPSTR1, TRAF3, TCF4, SEMA3F, RP4-576H24.2, CLMN, CADPS2, HOXC11, GIPC3, CHDH, LZTFL1, ODAD2, RAPGEF5, DNAH10OS, PPP3CB, LMLN, AK5, GPR4, MGAT5,
SOD2, GNAZ, SLFN11, KRAS, LRRN2, MAPK15, LONRF2, DNAH10, KIAA1958, RFTN1, HOXC9, NPTX1, IQCE, TUSC1, GAS2L3, MMP1, MKI67, AC096949.1, IL1A, TTC28, PTPRO, WASF3, POLR3E, DENND4B, HOXC10,
CREG2, SLX4, RIMKLB, STK35, C14orf132, NUP210, COL6A1, ADAMTSL4, HOXC5, AGO2, CELSR2, FOXG1, HOMER1, TIE1, CABLES2, ACACA, ALDH5A1, GABPB2, MAP3K15, USP31, GRAMD1B, WSCD1, ERN1, LRP8, RNF24,
MTMR10, MLEC, CMTM4, TMEM132D, ANKS6, BCAT1, UNC119B, SIRPG, HIVEP2, AGO1, ELOVL2, PRUNE1, METRN, USP13, ADAM11, PHF10, PURB, DCLK1, CLMP, SCD, AAK1, SKIL, MBTPS2, SIRPD, KDM7A

Down-regulated or lower (250):
BMP1 FOXE1 GYG2 ASAH1 ADGRE5 ROR2 C1QTNF6 TM4SF1 HSPB1 PORCN JUP PARP12 ENDOD1 SMARCA1 VTN MOV10L1 CDH1 NDRG4 IFI16 FAM124A CUEDC1 AR PCDHGC3 SORBS2 CCL5
PMP22 PARP10 CLDN23 TPST2 PDGFRL LIMS2 RASGRP3 F13A1 SH3BGRL PTGR3 ACSL5 LGALS9 SULF2 GFRA1 RSAD2 PITPNB CPE PLPP4 FKBP7 ARID5A EHD4 FADS3 RASD1 EPHX1 SAMD9L
GCNT2 GDF6 TDRD7 SLC35A2 KRT80 ARHGEF40 SP110 IFIT3 EPHB6 HNMT LAP3 JPH2 QPCT PLAU KCTD12 IFIT1 IFI44L SPINT2 NT5E TRIM69 CD70 MMP2 THRB GATA3 PDLIM1
TUSC3 FOXL2 DENND2A RAB17 OPTN BEX1 APOBEC3C ABLIM3 AMOT ABHD12 MFGE8 DDO CFH CCDC190 GAS6 IDUA ABHD4 SNRPN CHPF CLU PML TUBA1A PRELP ANPEP CREB3L1
FTSJ1 INPP1 SUSD2 PELI2 TMEM62 P4HA2 BST1 SPINT1 PLA2G4C KRT8 PNPT1 NDRG1 TGFBI SMPD1 ATP10A SHOC1 TACSTD2 DHX58 GLDN NOG STAT2 TCN2 IFIT5 RNF43 TLR2
CYB5A TMEM102 MYL9 TUBA4A MN1 SPARC ADAMTS15 CMTM3 CHRNB1 GABARAPL1 USP18 PLSCR1 EPSTI1 DTX3L CYB5R3 MLPH CRACDL ME3 CMPK2 SIX1 PARP9 OAS1 TBC1D2 ITGB5 NLRC5
ZNF69 RASSF4 SPATS2L GLIPR2 NAP1L5 AJUBA GCA FOXA2 TRIM47 PUDP ABC14-864958H18.2 IFI27 KCNK6 HSH2D TAP1 PGBD3 RPS27L IRF7 KRT16 GBP5 PPM1K PTGIS LIPH NXN TLE3
TBC1D10A PRR15 CYGB LPCAT2 CD82 TPM1 IL2RG SLC25A4 SLC44A3 HERC5 CSTP1 NUB1 CNIH3 TMEM98 BMF LFNG DEPP1 TIMP3 UCN2 KRT17 CPNE8 NXF3 OAS2 MELTF NEK6
VIPR1 SCG5 LAPTM5 OPCML HS3ST3B1 THEMIS2 BACE2 GBP1 SEC14L2 UBA7 STAT1 ST14 CKB IFI6 APOL1 LOXL4 MMP28 GSN REC8 CNN2 SAMHD1 TSPAN2 GADD45B HERC6 BMP4
EPB41L4A GSTM4 CAMK1D ST3GAL1 TBC1D3L PGRMC2 IFIH1 ARHGAP22 MX1 GBP4 LHFPL6 BLZF1 SP100 SYNGR2 TLR3 DYNLT3 PARP14 RP11-392E22.9 KRT19 ZFYVE28 SLC37A2 SNCG IGFBP7 BOK MX2
